# JAS07-005

Organism: Homo sapiens
Source: Enrichr library LINCS L1000 Chem Pert Consensus Sigs
Set type: genes differentially expressed after treatment with a drug or compound
Resource: https://maayanlab.cloud/sigcom-lincs/#/Download

Up-regulated or higher (245):
STC2, RAMP1, ASAP2, MAP7, NFIB, MMD, CA12, ERAP2, PLPP2, ACKR3, KRT20, LEFTY1, RIN2, ACSL5, GANAB, SDC4, APOLD1, GLUL, S100A8, TAGLN2, SLC7A1, SET, PRSS21, IRS2, EIF4G1,
CSTA, CTNND2, HIPK3, VPS51, SMYD2, NCAN, ACKR1, EPAS1, NCALD, FABP1, SMC1A, PTPRO, CP, SOX9, SYBU, PDGFRA, EPCAM, GPX2, PEA15, GFAP, SLCO1B3, SYT17, HMGCS2, CCNB1IP1, SERPINB5,
TOX3, AKR1C3, KCNN4, AGR2, SEMA3C, CFTR, SLN, PIP, EIF2S3, NMU, SORL1, TNS3, ADAMTS5, FABP4, ARG1, F3, MGLL, TIMP4, CCL2, TENT5A, NR1H3, TTN, APBB2, TSC22D1, DKK3,
STK39, PTGES, CRIP1, ZNF91, LGALS4, TCIM, TNNC1, PIK3CA, GNG11, CDC25B, NQO1, CFD, RAB14, CEP57, LTBP3, GATA3, CALM3, PARL, ZNF395, TSKU, FERMT1, EXOSC8, GTF3A, RAD23B, LGR5,
PLCB3, RARRES1, CAV1, ICA1, INPP4B, POLR2I, LHFPL6, VWF, PHLDA1, SH3YL1, WDR13, ADD3, PALLD, WNT5A, S100A9, MECOM, ADAMDEC1, REPIN1, PODXL, CDK14, AMIGO2, SPARCL1, F12, LIMCH1, ADAM28,
ID1, LAMC1, TFRC, CXCL8, ENO3, POLG2, NRN1, FCGBP, TNNT1, GPSM2, CXCL3, COMT, SPINK1, SDC2, CRK, FOXG1, PCSK6, GRB7, CLC, MPO, TSPO, OS9, ZBTB16, CXADR, ALCAM,
EHF, ADIRF, NMRK1, TRIM16, NGRN, PGAP3, NT5E, ABCC3, AREG, WEE1, PSMB9, TRIB3, PTCH1, MOK, PLCB4, PLEK2, KLF9, CHN1, ENC1, LMO3, MYC, PTGS2, NNMT, SCARB2, GPRC5B,
VEGFA, NPDC1, GOLIM4, BIK, KIAA0040, ANXA4, ACP6, PDE2A, MMP3, TRIM2, SINHCAF, CFH, FPR1, RAB13, CYP2J2, DNAJA3, NEBL, ITGB4, FTH1, PHYH, RGCC, FEZ1, SLC38A1, LOXL2, PMM2,
PPOX, KYNU, POGK, ARPP19, SEMA5A, ECT2, PER2, F13A1, CCND1, MACROD1, GPM6A, MET, CCNB1, FASN, TGFBR2, SLC20A1, ERMP1, LPL, AUTS2, FAM107A, IL7, CASP7, AZGP1, MSX1, PAQR6,
HILPDA, LY75, MLPH, S100A14, UGDH, WSB2, ABCG1, CAMK2N1, S100P, KLF5, KLHL9, WFDC1, PLOD2, EPB41L4B, DPYSL3, CRIP2, GSDMB, NAV2, EREG, PLPP3

Down-regulated or lower (245):
ABCC4, ACLY, ACOT7, ADA2, ADGRA3, ADGRG2, AIM2, AKAP7, AKR1B1, ALDH1A2, ALDH2, ALOX15B, ANXA5, ARG2, ARHGEF3, ARMCX1, ARMCX2, ASNSD1, ATP6V0D1, ATP6V0E1, ATP6V1D, BAG3, BATF3, BBOX1, BEX4,
BGN, BLVRB, BTG3, CALCA, CAMK1, CAPN6, CASP10, CCL5, CCN2, CD2, CD200, CD37, CD40, CD48, CD8A, CDH2, CETN2, CGRRF1, CITED2, CLDN10, CLINT1, CLPX, CLTC, CNOT4, COL2A1,
COQ2, CORO1A, CPVL, CRABP2, CRYZ, CTH, CTR9, CTSZ, CYP11A1, CYP4B1, DAPK1, DDX3Y, DEFB1, DLK1, DNAJB1, DNAJB9, DNTT, DOK5, DPP4, DZIP1, EAF2, EGFL6, EGR2, EIF1AY, EIF5A,
EPB41L3, ESR1, ETV5, EVI2A, FABP5, FASTKD5, FBXL12, FBXL7, FBXO2, FGL2, FLRT3, FRMD4B, FUT8, FXYD2, GAS1, GLRX, GM2A, GMPR, GNG7, GREB1, GSTA4, GSTP1, GULP1, HERC5, HERPUD1,
HIBCH, HK1, HLA-DPB1, HMG20B, HMOX1, HOXD1, HPGD, HPSE, HSD17B12, HSD3B2, HSPA1A, HTR2B, IDH3A, IFI16, IL16, INHBA, IQGAP2, JPT1, KCNN2, KDM5D, KLK11, LAP3, LCP1, LCP2, LGALS3BP,
LPAR6, LRRC8D, LSM5, LXN, LY86, LY96, MAGED1, MAMLD1, MAP2K4, MCOLN1, MDFIC, ME2, MED23, MERTK, METTL9, MFNG, MGAT2, MIA, MOXD1, MPP1, MS4A6A, MSMB, MSN, MTERF3, MYH10,
MZB1, NAP1L2, NDN, NEFH, NEFM, NEU1, NHERF1, NME4, NOTCH1, NOVA1, NPTN, NPY, NR2F2, NR4A1, NR4A2, NSDHL, NTS, OAT, OGFRL1, OSBPL8, P3H2, PAGE4, PCP4, PDZK1, PDZK1IP1,
PEG3, PGAM1, PITRM1, PLXNC1, POLR3G, POR, PPIF, PRKAR2B, PSAP, PSMB3, PTH2R, PTPRE, PTS, RAD51C, RBP1, RCBTB2, RGS10, RHOA, RHOF, RIPOR2, RPS4Y1, SACS, SAR1B, SCPEP1, SERPINB4,
SERPINB9, SFTPA2, SFTPB, SGK1, SGMS1, SIRT3, SLC16A1, SLC38A6, SLC47A1, SLC6A8, SLC7A8, SLC9A6, SMAP1, SMPDL3A, SNRK, SOAT1, SPART, SPOCK1, SPON1, STAT4, STIMATE, STK10, SUB1, SUSD4, TAGLN,
TBPL1, TCF21, TENM3, TIGAR, TM7SF2, TMEM158, TMEM255A, TMEM45A, TNFAIP8, TNFSF10, TSPYL5, TXNDC9, UBE2A, UPP1, USP9Y, VPS4B, WASHC4, WDR47, WT1, ZNF185
